Organism: Mus musculus
Source: Enrichr library TF-LOF Expression from GEO
Set type: genes differentially expressed after knockdown, knockout, mutation or overexpression of the named gene
Resource: http://www.ncbi.nlm.nih.gov/geo/

Up-regulated or higher (74):
1110004F10Rik, 2610005L07Rik, 4833439L19Rik, AA116459, Abhd12, Abhd17c, Adissp, Ahctf1, Ankrd28, AV312182, BG066178, Bhlha15, Bpifb1, C80360, Casp9, Cdca3, Ceacam11, Cep57l1, Clcc1, Dcaf8, Ddx19b, Eeig1, Ehbp1l1, Epha3, Exosc1,
Foxo4, Gjb5, Gsto1, H2-K1, Hltf, Ighg3, Kansl1l, Khdrbs1, Krt8, Lrp2, Map2k5, Mdfic, Mrgpra3, Mrpl19, Mtf1, Nap1l4, Nmnat1, Nudt14, Opn1mw, Or6a2, Pcyox1, Pdss1, Phaf1, Plscr3, Polg,
Prpf31, Ptpn9, Rab33b, Resp18, Setd4, Sipa1l2, Slc52a2, Slc7a6, Slurp1, Spint2, Sprr3, Stbd1, Suv39h2, Tax1bp3, Tbc1d23, Terf2ip, Tinag, Top1mt, Traf3, Trappc4, Tufm, Ubr2, Zcchc3, Zdhhc14

Down-regulated or lower (82):
- 1421722_AT
- 1422319_AT
- Actr2 (actin related protein 2)
- Akr1b10 (aldo-keto reductase family 1, member B10)
- Alkbh4 (alkB homolog 4, lysine demethylase)
- Ano10 (anoctamin 10)
- Anxa6 (annexin A6)
- Arnt2 (aryl hydrocarbon receptor nuclear translocator 2)
- Rad54l (RAD54 like (S. cerevisiae))
- Bet1l (Bet1 golgi vesicular membrane trafficking protein like)
- C1rb (complement component 1, r subcomponent B)
- Cacnb1 (calcium channel, voltage-dependent, beta 1 subunit)
- Cfap157 (cilia and flagella associated protein 157)
- Cftr (CF transmembrane conductance regulator)
- Chchd10 (coiled-coil-helix-coiled-coil-helix domain containing 10)
- Clec1b (C-type lectin domain family 1, member b)
- Clgn (calmegin)
- Cnn2 (calponin 2)
- Ctse (cathepsin E)
- Cux1 (cut-like homeobox 1)
- Dcaf11 (DDB1 and CUL4 associated factor 11)
- Dzip1 (DAZ interacting protein 1)
- Ehd1 (EH-domain containing 1)
- Eif2s3x (eukaryotic translation initiation factor 2, subunit 3, structural gene X-linked)
- Entr1 (endosome associated trafficking regulator 1)
- Epha8 (Eph receptor A8)
- Evi5 (ecotropic viral integration site 5)
- Fbxo22 (F-box protein 22)
- Folh1 (folate hydrolase 1)
- Fut1 (fucosyltransferase 1)
- Gatad1 (GATA zinc finger domain containing 1)
- Gcc2 (GRIP and coiled-coil domain containing 2)
- Gspt1 (G1 to S phase transition 1)
- Gzmd (granzyme D)
- Hapln1 (hyaluronan and proteoglycan link protein 1)
- Hhip (Hedgehog-interacting protein)
- Hira (histone cell cycle regulator)
- Ier3ip1 (immediate early response 3 interacting protein 1)
- Il36rn (interleukin 36 receptor antagonist)
- Kcnq2 (potassium voltage-gated channel, subfamily Q, member 2)
- Map7 (microtubule-associated protein 7)
- Mapk10 (mitogen-activated protein kinase 10)
- Marcks (myristoylated alanine rich protein kinase C substrate)
- Mepce (methylphosphate capping enzyme)
- Miox (myo-inositol oxygenase)
- Myo5b (myosin VB)
- Necap2 (NECAP endocytosis associated 2)
- Nrbp1 (nuclear receptor binding protein 1)
- Nrk (Nik related kinase)
- Nucleolin (nucleolin multifunctional protein)
- Oaz2 (ornithine decarboxylase antizyme 2)
- Ola1 (Obg-like ATPase 1)
- Pask (PAS domain containing serine/threonine kinase)
- Pck2 (phosphoenolpyruvate carboxykinase 2 (mitochondrial))
- Pdlim5 (PDZ and LIM domain 5)
- Pgd (phosphogluconate dehydrogenase)
- Plekha4 (pleckstrin homology domain containing A4)
- Pmepa1 (prostate transmembrane protein, androgen induced 1)
- Prb1c (proline-rich protein BstNI subfamily 1C)
- Preb (prolactin regulatory element binding)
- Psmd13 (proteasome (prosome, macropain) 26S subunit, non-ATPase, 13)
- Pth1r (parathyroid hormone 1 receptor)
- Ptma (prothymosin alpha)
- Rab14 (RAB14, member RAS oncogene family)
- Rbfox2 (RNA binding protein, fox-1 homolog (C. elegans) 2)
- Rbpms (RNA binding protein gene with multiple splicing)
- Rpl18 (ribosomal protein L18)
- Sdc2 (syndecan 2)
- Sema7a (sema domain, immunoglobulin domain (Ig), and GPI membrane anchor, (semaphorin) 7A)
- Serac1 (serine active site containing 1)
- Socs3 (suppressor of cytokine signaling 3)
- Stag2 (STAG2 cohesin complex component)
- Supt20 (SPT20 SAGA complex component)
- Synj2 (synaptojanin 2)
- Tcp11 (t-complex protein 11)
- Tfap2c (transcription factor AP-2, gamma)
- Timd2 (T cell immunoglobulin and mucin domain containing 2)
- Tob2 (transducer of ERBB2, 2)
- Trabd (TraB domain containing)
- Tubgcp4 (tubulin, gamma complex component 4)
- Wwc1 (WW, C2 and coiled-coil domain containing 1)
- Ypel1 (yippee like 1)

Gene list: srf 17591768 igmpos igdpos b cells lof mouse gpl339 gds2805
Study: GDS2805
